Silenced gene: EIF4E2
Species: Homo sapiens
Database: CM4AI KOLF21J CRISPRi Gene Perturbation Atlas, Harmonizome

Up-regulated genes (225):
AADACL4, ABCA8, ABCB11, ADAMTS19, ADGRA3, AFG2A, AGXT2, AKAP7, ALOXE3, ANKRD17, ANKRD62, APOL6, AQP6, ASCL5, ATP13A5, BCL2L15, BIN2, BLOC1S6, BSPH1, BTBD19, C16orf78, C17orf113, C6, C7orf57, CA4,
CASK, CATSPERT, CCDC83, CCDC85C, CD19, CD53, CDSN, CEP112, CFAP54, CFAP65, CFAP97D1, CFHR3, CHRDL2, CIMIP5, CKM, CLCN5, CLCN7, CLEC6A, CLIC5, CLRN2, CNR2, CPLX4, CRHBP, CRYZL2P-SEC16B, CSTL1,
CTSS, CUZD1, CX3CL1, DDRGK1, DDX11, DEFB134, DMP1, DMTF1, DNAJC5G, DOK5, EMP1, ERAP2, ERF, ERICH4, ETHE1, EXOC3L1, F2RL3, FAM107A, FAM187B, FAM81B, FCGBP, FGF23, FSHR, FUT3, FZD4,
GAD1, GALNTL5, GAPDHS, GDF11, GJA1, GJD2, GNGT2, GNRHR, GOLGA8N, GPR179, GPR61, GTF3C3, HEPACAM, HFM1, HLA-DQA1, HSPB6, HTR3C, ICAM2, IFITM10, IGSF3, IL1RN, IL22RA2, IL3RA, IL4, ITGA8,
KAZALD1, KCNC2, KCNJ15, KLHL1, KLHL10, KLK12, KLRB1, LCN1, LOC102724877, LOC114841035, LOC122455340, LOC728743, LOXL4, LRBA, LRRC17, LRRC69, MAN2C1, MAPK11, MAS1, MCCD1, MEI1, MFAP4, MINDY4B, MMP10, MOCOS,
MOV10L1, MSH5, MST1, MT1A, MUSK, MYEOV, MYL7, NAA25, NBR1, NECAB2, NLRP12, NPFFR1, NPIPA8, NT5DC4, OIT3, OR14A16, OR1L6, OR3A1, OR7D2, OVOL3, OXER1, PCSK5, PGR, PIAS1, PKD1L1,
PKD2L1, PLEKHA2, PMP2, PNLIPRP1, PRR22, PRR29, PRSS54, RAB1A, RAB41, RAD23A, RAET1E, RANBP2, RD3, RGPD8, RHEX, RNF168, ROR1, S100A1, SDC3, SDR42E1, SEMA6A, SERPINB3, SERPINC1, SERTAD2, SGF29,
SIGLEC15, SIGLEC9, SLC1A4, SLC6A13, SLC6A2, SLC75A1, SLC7A13, SLC9A2, SLCO1C1, SMIM5, SMOC1, SOX18, SPEF1, SPHKAP, SSTR1, SSTR5, SULT4A1, SUPT20HL1, TAS2R19, TCAP, TEKTL1, TEX26, THSD1, TLX3, TMEM225B,
TMEM31, TMLHE, TMPRSS15, TNC, TNFRSF13B, TNFSF10, TOMT, TRIM23, TSPAN1, TSPO, TTLL2, TXLNB, UACA, UNC5B, VMA21, WDFY4, WFIKKN2, WNT8B, XNDC1N, YBX2, ZNF160, ZNF398, ZNF512B, ZNF827, ZNF845
